Organism: Mus musculus
Source: Enrichr library RNA-Seq Disease Gene and Drug Signatures from GEO
Set type: genes differentially expressed between conditions of a GEO RNA-seq study
Resource: http://www.ncbi.nlm.nih.gov/geo/

Up-regulated or higher (498):
Abce1, Abcf1, Acin1, Aco2, Adsl, Ahsa1, Alyref, Anp32b, Apex1, Apobec3, Arl14ep, Arpc1b, Arpc3, Arpp19, Asns, Atf4, Atp2a2, Atp5f1b, Atp5mc1, Atp5mc3, Atp5mf, Atp5mk, Atp5pf, Atp8b4, B2m,
Banf1, Bcap29, Bcl2, Bclaf1, Bop1, Btf3, Bzw1, Bzw2, C1qbp, Cacybp, Cad, Calm1, Calm2, Calr, Ccar1, Ccl3, Cct2, Cct3, Cct4, Cct5, Cct7, Cct8, Cd6, Cdk2ap1, Cdk4,
Cdk6, Cebpz, Cenpa, Cfl1, Chd9, Chmp4b, Cish, Cnbp, Cndp2, Coro2a, Cox17, Cox6b1, Cox6c, Cox7a2, Cox7b, Cox7c, Cox8a, Cycs, Nopchap1, Ddx1, Ddx18, Ddx21, Ddx27, Ddx39a, Ddx39b,
Ddx5, Dek, Dkc1, Dnaja1, Dnaja2, Dnajc2, Dut, Dynll1, Ebna1bp2, Eef1b2, Eef1g, Eif1, Eif1ax, Eif2s1, Eif2s2, Eif3a, Eif3b, Eif3c, Eif3d, Eif3g, Eif4a1, Eif4a2, Eif4b, Eif4g1, Eif4g2,
Eif5, Eif5a, Eif5b, Emb, Eno3, Eprs1, Epsti1, Erdr1x, Erh, Etf1, Fabp5, Fam111a, Fasn, Fau, Fbl, Fkbp1a, Fkbp3, Fkbp4, Ftsj3, Fubp1, Fus, G3bp1, Gar1, Gars1, Gart,
Gbp2, Gbp6, Gbp7, Gimap4, Gm10123, Gm10275, GM11518, Uba52rt, Gm15500, Rpl35rt, Gm28661, Gm29216, Gvin2, Gm5641, Rps7-ps3, Gm7206, Gm7536, Gvin4, Gm9531, Gnl2, Gnl3, Gpr171, Gpx1, Gspt1, Gvin1,
Gzmb, H2-K1, H2-Q4, H2-T23, H2az1, H3f3b, Hdgf, Hint1, Hmgb1, Hmgb2, Hmgn2, Hnrnpa1, Hnrnpa2b1, Hnrnpa3, Hnrnpab, Hnrnpc, Hnrnpd, Hnrnpdl, Hnrnpf, Hnrnph1, Hnrnpk, Hnrnpl, Hnrnpm, Hnrnpu, Hsp90aa1,
Hsp90ab1, Hsp90b1, Hspa4, Hspa5, Hspa9, Hspd1, Hspe1, Hsph1, Ifi47, Ifit1bl1, Igtp, Iigp1, Il18r1, Il2ra, Ipo5, Irf4, Irf8, Kars1, Klhdc2, Klrd1, Kmt5a, Kpna2, Kpnb1, Larp1, Lat,
Lgals1, Lsm3, Lta, Luc7l3, Ly6e, Ly6a, Lyar, Magoh, Mat2a, Mbd2, Mdh2, Metap2, Mif, Miga1, Mmd, Mndal, Morf4l1, Morf4l2, Mrpl12, mt-Atp6, mt-Co3, mt-Cytb, mt-Nd1, mt-Nd2, mt-Nd4,
mt-Nd5, mt-Nd6, Mtap, Mthfd1, Mybbp1a, Myc, Myl12a, Myl6, Naa15, Naca, Nap1l1, Nars1, Nasp, Nedd4, Nedd8, Nhp2, Nip7, Nkg7, Nme1, Nme2, Noc2l, Nolc1, Nop10, Nop2, Nop56,
Nop58, Npm1, Nsa2, Nsun2, Nucleolin, Nudc, Nutf2-ps1, Nxf1, Oaz1, Ociad1, Odc1, Oxct1, Pa2g4, Pabpc4, Pcbp1, Pcna, Pcnp, Pdap1, Pdia3, Pdia6, Pfn1, Phb1, Phb2, Phgdh, Pim1,
Polr2e, Polr2l, Pomp, Ppa1, Ppia, Ppib, Ppid, Ppig, Ppp1r14b, Prdx6, Prf1, Prmt1, Prmt5, Prpf19, Prpf40a, Psma1, Psma2, Psma3, Psma4, Psma6, Psma7, Psmb10, Psmb4, Psmb5, Psmb7,
Psmc1, Psmc4, Psmd1, Psmd12, Psmd7, Psme1, Psme2, Psme3, Ptges3, Ptma, Ptpn7, Ptprcap, Rack1, Raly, Ran, Ranbp1, Rars1, Rbbp7, Rbm25, Rbm39, Rbm8a, Rbmxl1, Rbx1, Rcc2, Rcsd1,
Rexo2, Rnaset2b, RP24-560O24, Rpl10a, Rpl11, Rpl13a, Rpl14, Rpl15, Rpl17, Rpl18a, Rpl19, Rpl21, Rpl22, Rpl23, Rpl23a, Rpl24, Rpl26, Rpl28, Rpl3, Rpl30, Rpl31, Rpl31-ps8, Rpl32, Rpl34, Rpl35,
Rpl35a, Rpl36, Rpl36a-ps2, Rpl36a, Rpl36al, Rpl37, Rpl37a, Rpl38, Rpl39, Rpl4, Rpl41, Rpl5, Rpl6, Rpl7, Rpl7a, Rpl8, Rpl9, Rplp0, Rplp1, Rplp2, Rpn1, Rps10, Rps11, Rps12, Rps12-ps3, Rps13,
Rps15, Rps15a, Rps17, Rps18, Rps19, Rps20, Rps21, Rps23, Rps23-ps1, Rps24, Rps25, Rps26, Rps27, Rps27a, Rps27l, Rps28, Rps29, Rps3, Rps3a1, Rps4x, Rps5, Rps6, Rps8, Rps9, Rrp1,
Rsl1d1, Serbp1, Serf2, Serpina3g, Serpinb6b, Serpinb9, Set, Sf3b3, Shmt2, Slc1a5, Slc25a3, Slc25a5, Slc29a1, Sltm, Smarca5, Smc4, Snrnp70, Snrpb, Snrpd1, Snrpd2, Snrpd3, Snrpf, Snu13, Snx5, Sod1,
Spp1, Srgn, Srm, Srrm2, Srrt, Srsf1, Srsf11, Srsf2, Srsf3, Srsf5, Srsf6, Srsf7, Ssb, Ssrp1, St13, Stat1, Stip1, Stk39, Sumo2, Swi5, Syncrip, Tardbp, Tbca, Tcp1, Tes,
Tex2, Tfdp1, Tfrc, Tgtp1, Tgtp2, Timm23, Tmed5, Tmsb10, Tnfrsf18, Tnfrsf9, Tomm20, Tomm5, Top1, Top2a, Tpm4, Tpr, Tpt1, Tra2b, Trbc1, Treml2, Trmt112, Tuba4a, Tubb4b, Txn1, U2af1,
U2af2, U2surp, Uba52, Ubald2, Ubb, Ube2s, Ubl5, Ubtf, Umps, Uqcr10, Uqcr11, Uqcrq, Wdr43, Xbp1, Xcl1, Ybx1, Ybx3, Ywhae, Ywhaq, Zbtb32, Zc3h15, Zfas1

Down-regulated or lower (498):
Pgk1, Rab8a, Pkn1, Adipor1, H2-D1, Hmga1, Alkbh5, Egln1, Tuba1b, Bsg, Fth1, Zfp36l2, Prr11, Trp53i11, Tcf12, Hip1r, Glud1, Mta1, Slc38a6, Ppp2r5c, Klf13, Nrn1, Prrc2a, Wnk1, Selenop,
Myo1g, Cd247, Hnrnpul1, Madd, Pgam1, Gnptab, Ifnar1, Kcnn4, Klf2, P4hb, Lag3, Tln1, Lcp1, Gpi1, Akna, Arhgef6, Nup210, Ikzf3, Ptprc, Mtrnr2l7, Ncf1, Pnrc1, Tcf3, Epb41, Emp3,
Esyt2, Srebf1, Pygb, Eef2, Arid1a, Arhgef3, Npc2, Prelid1, Elf1, Impa2, Aldoc, Plcg1, Cox7a2l, Ighm, Sp100, Setx, Cdc25b, Hipk1, Fli1, Stk38, mt-Co2, Itgal, Arel1, Cmip, Ucp2,
Cd52, Ttc7, Arl6ip5, Grk2, Arsb, Phf11b, Ncoa2, Lbh, Rtn3, Atp8b2, Anxa6, Ddit4, Prkcq, Asap1, Msn, Eno1, Coro7, Aldh2, Calm3, Sla, Frmd8, Ehmt2, Rnf114, Hp1bp3, Wbp2,
Abhd2, Arap2, Jak1, Gtf2i, Sorl1, Nr2c2, Dtx3l, Stat5b, Trp53inp1, Mxd4, Irf2, Tpt1-ps3, Sptbn1, Rbm3, Rhoa, Eif3f, Fgl2, Dgka, Pitpnc1, Slc2a1, Bin2, Scd2, Cdkn1b, Selplg, Eeig1,
Ikzf1, Tbl1xr1, Rin3, Ccr7, Btg2, Itgb1, Adam19, Gm10288, Gnas, Stk17b, Rasgrp1, Nfatc3, Grap2, Add1, Arl6ip1, Ptms, Rpl18, Sesn3, Pabpc1, Atp2a3, Stk4, Myo1f, Gsn, Esyt1, Rac1,
Kmt2e, Map3k1, Hjurp, Arl4c, Ctsb, Nek7, Ccni, Arhgap1, Gdi2, Cd28, Nusap1, Tgfbr2, Lrrc8c, Tbl1x, Ldha, Fam78a, Card11, Tpi1, Aff3, Jak3, Notch1, Trpc4ap, Ifi206, Hexb, Racgap1,
Serinc3, Ankrd44, Cyfip2, Tuba1a, Satb1, Kcnab2, Rhog, Tlk1, Actg1, Prex1, Fryl, Zfp280b, Bcl11b, Arf3, Wipf1, Man2b1, Spcs2, Ube2h, Dgkz, Ostf1, Prkacb, Nop53, Prmt2ip, Ipcef1, Tap1,
Dock2, Gm9843, Rap1b, Ctsd, Itga4, Creb1, Ifi27l2a, Cdc42se1, Txnip, Gapdh, Fxyd5, Vim, Actn1, Myh9, Cmah, Slfn2, P2ry10, Klf3, Hif1a, Elovl5, Dazap2, Runx3, Glipr2, Ctla2a, Lsp1,
Flnb, Klrk1, B4galt1, Abca7, Ctla4, Thy1, Spn, Tle5, Tram1, Eif4ebp2, Hopx, Il17ra, Itm2b, Ago2, mt-Co1, GM15662, Picalm, Arrb2, Glrx, Chp1, Gucy1a1, Fkbp5, Smap2, Arhgef2, Sp3,
Lrrc8a, Cotl1, Srebf2, Prkd2, Ndufv3, Pacs1, Ak3, Sidt2, Atp1a1, Sbf1, Dcaf7, Bnip3l, Kbtbd11, Slc16a3, Ripor2, Laptm5, Flna, 9930111J21Rik2, Dpp4, St8sia4, Aak1, Gltp, Spata13, Il16, Bcl9l,
Grk6, Bnip3, Vars1, Kdelr1, Sh3kbp1, Rpl28-ps1, Cblb, Qars1, Aldoa, Foxp4, H2ax, Zyx, Hdac7, Cd164, Sell, Mef2d, Tcf7, Gna13, Lgals9, Ifi209, Xrn2, Fmnl1, Lmnb1, Coro1b, Ccnd3,
Cic, Eeig2, Sema4a, Gnai2, Plekha2, Fam117b, Kif21b, Mob1a, Atf7ip, Zdhhc18, Ncaph2, Gramd2b, Acly, Foxo1, Cpne3, Tubb5, Themis, Cytip, B4galnt1, Actr3, Dgkd, Pik3cd, Pdk1, Pml, Ddx6,
Il12rb2, Eif4a-ps4, Adgre5, Mbnl1, Rab8b, Hspa8, Mknk2, Raf1, Tsc22d3, Mef2a, Gzma, Ablim1, Limd2, H13, Ube2c, Lrrc8d, Bhlhe40, Lars2, Ywhaz, Cdt1, Pak2, Trim25, Pde3b, Npc1, Dusp11,
Rad21, Hpcal1, Plp2, Mapk3, Ccr2, Ppp1r18, Clic4, Itgb2, S1pr1, Tapbp, Zc3hav1, Arhgef18, Fam53b, Cnot1, Sema4d, Cnn2, Nbeal2, Trib2, Noct, Ppp2r5a, Arhgap45, Rpsa, Rps6ka1, Cxcr4, Psap,
Wasf2, Mki67, Surf4, Rasgrp2, Eef1a1, Rps7, Rpl13, Rgs10, Tmem71, Ccng2, Shisa5, Entpd5, Brd1, Vsir, Add3, Anxa2, Samhd1, Lnpep, Usp3, E2f2, Actb, Rasa3, Ube2j1, Atp2b4, Ncapd2,
Cd8b1, Rac2, Med13, Pik3ip1, Pfkp, Crip1, Ugcg, Nckap1l, Map4k4, Pum2, Cbl, Cnp, Ptbp3, Arpc5, Uba1, Slamf6, Ets1, 4930523C07Rik, Saraf, Arhgap19, Zkscan17, Sash3, Cdc42, Cnot6l, Stim1,
Gng2, Lgals3, Klhl6, Dap, Mtpn, Cxcr3, Stk10, Anxa11, Hcfc1, Ctdsp2, Coro1a, Ass1, Itgb7, S1pr4, Cd3e, Elf4, Dock8, Nptn, Prrc2b, Wdr82, Tkt, Il2rb, Pkm, Hid1, St8sia1,
Trac, Tmbim6, Fam107b, Cd47, Ndfip1, Dock11, Mbp, Gm2a, Clint1, HIST1H2AP, Rps2, H2az2, Foxk1, Ndrg1, Stag2, Map4, Prr13, Pcbp2, Slc2a3, Ccna2, Ms4a4b, Celf2, Lasp1, Dnm2, Mical1,
Nxpe3, Iqgap2, Mob3a, Lbr, Sun2, Tbxa2r, Nfatc1, Ahnak, Tmsb4x, Smchd1, Unc119b, Gnb2, Faah, Gm13237, Asxl1, Capza1, Iqgap1, Plec, Scd1, Sptan1, Il7r, Lef1, Cd8a

Gene set: Irf4 CD8+ T cells knockout GSE49929
Study: GSE49929
